Organism: Homo sapiens
Source: Enrichr library RNAseq Automatic GEO Signatures Human
Set type: genes differentially expressed between conditions of a GEO RNA-seq study

Up-regulated or higher (250):
HAND2, TMT1A, TSPAN7, SH3BGRL2, DNAH11, SORCS1, AOX1, ALDH6A1, RDH10, FOXO3, GPR146, MSMB, BTG1, MME, MAN1A1, MT-CO2, BFAR, RPS6KA2, TIMP3, GPX3, IL7R, MTRNR2L1, SPARCL1, SCNN1G, TSC22D3,
RRAD, SLAMF6, BEST2, GPD1L, CIPC, TLR2, CYP1A1, RETREG1, VWFP1, ALKAL2, SLC2A3P1, DAZAP2, HS6ST3, CCND3, RIPOR3, MT-ATP6, HMGN2P15, LCN6, CREBL2, SYTL4, SAMHD1, NPY2R, MS4A4A, CHST7, SMIM14,
JCAD, TOR1AIP1, CNR1, YPEL2, SLC7A7, TMEM204, ARRDC2, C9orf152, SCPEP1, SLA, RASL11A, CTC-575D19.1, IL1R2, GGT5, MTRNR2L6, FBLN5, MTRNR2L10, PECAM1, TCEAL4, EVI2B, LRIF1, RASSF4, CYP4B1, FGFBP2, CD38,
EFHD1, GCNT1, IGLV2-23, SERPING1, RAMP2, MTRNR2L4, SLC35D1, CRISPLD2, F8, CDKN2B, RNASE6, MT2A, PPM1L, C1orf162, LDLRAD3, PTTG1IP, MTRNR2L11, MTND4P12, IGF1, CDH20, ACSM1, GIMAP7, CCDC69, JADE1, TUBA8,
BICC1, CDO1, PIK3IP1, IGHA2, RP11-529K1.3, DKK1, PHC2, SMIM3, IFI27, MTND1P23, ACTR8, PTPRG, CLEC4E, S1PR1, FLRT3, TBXAS1, ITGA5, GADD45B, ETNK2, MT-ND2, PRELP, SWAP70, MTRNR2L13, GABARAPL1, RGCC,
WASF3, NUDT16, FLVCR2, EDN1, PCDH20, CALCOCO2, KLHL8, STOM, IGLL5, BNIP3, SLCO2A1, CCL15-CCL14, MAFF, RRAGD, IGLV2-14, MFSD1, HYAL2, NFIL3, SESN1, ARSK, MTRNR2L8, CD53, SNAP23, CD163, RNASE4,
IGKV4-1, LEPROT, FGR, PRPS2, MIMS2, MERTK, APOLD1, MTRNR2L3, PNMT, IMPA1, PTPRO, PCGF5, GPIHBP1, SLC1A3, TNFSF13, SORD2P, SSH2, DCXR, P3H2, HMGB1P5, DIO3, TMEM35B, LARP6, TMIGD3, RCL1,
MT-ND6, RP11-400G3.5, IL1R1, FHL5, LAMB1, PDPN, LCN10, ST3GAL1, CBS, SERPINE1, LGI4, FMC1-LUC7L2, CFHR1, RP11-1113L8.6, IGKC, GIMAP4, TMEM140, SH3BP4, KLHL24, IGLC2, MT1E, IGKV3-20, SLC7A2, VIT, TMEM150A,
FLT1, ASCC1, MAOA, MMGT1, ACE2, APOB, FBXO31, GREB1L, GALNT15, MTATP6P1, PRDX3, HCLS1, PDE2A, MTRNR2L5, ZNF106, SERPINF2, BTG2, STC1, SERPINA5, CXCR4, SLC7A8, IGLC3, RHOBTB3, MMP3, SHISA6,
IGLC1, TXNL4B, FAM107A, SATB1, JCHAIN, RIPOR2, MTRNR2L7, PKP2, TRIM35, MTRNR2L12, MTHFD2, NID1, MTCO3P22, BEX3, ADORA3, MT1M, MT4, PAPSS2, PROCR, GMNN, SERINC1, BIRC3, NUPR1, PLPP1, DDIT4

Down-regulated or lower (250):
ABCA10, ABCA2, ABCA8, ABCB4, ABCB8, ABCC3, AC000089.3, AC011330.5, AC068279.3, ACTG1P14, ADAM12, ADAM23, ADAMTS14, ADARB1, ADGRA2, AFAP1L2, AGRN, AHRR, AL928654.7, ALG1L6P, ALOX12P2, ANGPTL2, ANK2, ANKRD29, APELA,
APLNR, ARL17B, ARMC9, ARMCX4, ASIC2, ASIC3, ASPN, ATAD3B, ATF7IP2, ATP2B2, ATP6V1G2-DDX39B, B4GALNT4, BLID, BRIP1, C1QTNF2, CAD, CAPN5, CARINH, CATSPER2, CC2D2A, CCNJL, CD163L1, CD5, CDCA5, CDHR3,
CDON, CDR1, CIT, CKMT1A, CLDN2, CNTNAP1, COL15A1, COL18A1, COL8A2, CPSF1, CRABP1, CTB-63M22.1, CTXND1, CUBN, CXCL12, CYB561A3, CYSLTR2, DCT, DDX11, DDX11L2, DDX25, DENND2B, DIAPH3, DKK2, DNAI3,
DNM1, DOT1L, DPP6, DTL, DTX4, DZIP1L, E2F1, E2F2, EHBP1L1, EXT1, FAM156A, FAM184B, FAM20A, FAM27E3, FANCA, FANCC, FBXL18, FBXW10B, FHOD3, FLNB, FLNC, FOXS1, FREM1, GALNT5, GDF11,
GLI2, GNB1L, GP1BA, GREM1, GRIK3, GRIP2, GUSBP3, HCFC1, HCG27, HDC, HELLS, HERC2P9, HMCN1, HTT, HUNK, IGDCC4, IGFL2, IGSF10, IL2RB, IPO4, ITGA11, KCNH8, KCNJ5, L3HYPDH, LARGE2,
LCN15, LGR6, LIG1, LIMCH1, LINGO4, LRFN5, LRRN4CL, LSP1, MAGED1, MAGEE1, MARCKS, MCM2, MFSD12, MICAL3, MICALL2, MLANA, MND1, MROH3P, MTRF1LP2, MUC5B, MXRA5, MYBL2, MYH3, NCKAP5, NFIX,
NLGN2, NLRX1, NPR2, NREP, NRP1, NRXN3, NUP210, NUTM2A, OLFML2A, ORC1, PADI1, PER2, PER3, PLA2G3, PLAGL1, PLCZ1, PLEKHG3, PLET1, PLP1, PLXDC1, PLXNC1, POLR1A, PPFIA4, PPIP5K1, PSD3,
RAI1, RALGPS1, RAPSN, RARRES1, RASSF10, RBP1, RFLNA, RIBC2, ROBO2, RP11-111F5.2, RP11-12A20.7, RP11-21G15.1, RP11-22B23.1, RP11-486B10.4, RP11-534L20.4, RP11-619A10.1, RP11-673C5.1, RP11-697E2.6, RP11-834C11.7, RP11-995C19.2, RP3-337H4.6, RPS3AP30, RRM2, RTEL1, SARS2,
SCLT1, SFXN5, SGCD, SHANK1, SKIDA1, SLC24A2, SLC25A48, SLC47A2, SLIT2, SMARCA4, SMG1P5, SOX6, SPAG17, SSR4P1, STEAP2, STRC, STX16-NPEPL1, SUGP2, SV2B, SYNJ2, SYT9, TBX18, TCERG1L, TENM2, THBS2,
TK1, TMEM200C, TMTC2, TNFAIP2, TNFRSF13C, TP73, TPPP3, TRIL, TRIM45, TRO, TRPM1, TRPV4, TSLIG3B, TSPAN11, TSPAN18, TYMS, TYR, U2AF1, USH1G, WWOX, ZNF414, ZNF469, ZNF628, ZNF789, ZNG1F

Gene list: Glucocorticoid Induced Signature Skin GSE120783 3
Study: GSE120783
